Organism: Homo sapiens
Source: Harmonizome dataset Tahoe Therapeutics Tahoe 100M Perturbation Atlas
Set type: drug perturbation
Association: gene-drug perturbation associations by differential expression of gene following drug perturbation
Measurement: gene expression by RNA-seq

Increased expression (100):
TLE4, TPST1, LGR5, COL1A1, HSPA8, HIF1A, NEK7, VGF, RIGI, TENT5A, ADAMTS9, ZMIZ1, DDX5, AOPEP, TOP2A, TRIO, PRPF8, FTH1, CTNNA1, EEF2, YWHAZ, TBX2, PRRC2A, SEC24D, UBE2O,
THOC2, BAZ2A, ZEB1, MYO6, RUNX1T1, PNRC1, MDM2, KDM3A, MX2, DDX42, SPAG9, KMT2C, MAP3K1, SEPTIN9, AMOTL1, NFE2L2, TNRC6A, ZZEF1, PDGFRB, NFE2L1, HAS2, FAM107B, CACNA2D1, ARHGEF12, UBE2E1,
DLGAP4, PPP1R15B, FLNB, SON, PPP2R5E, KAT6A, HMGB2, TANC1, LAMC1, CD36, STAT1, SREBF2, ADD1, PKM, LOC112694756, KHDC4, MBD5, OGT, EIF2AK3, PREPL, ITPKB, EWSR1, ENPP2, GOLGA2, TAB2,
PCNX1, LUC7L3, RBM5, NAA50, NR4A1, INTS2, KCNK1, BHLHE40, PDE3A, YAP1, CELF1, PGAM4, CDC73, FAT4, KLHL13, SNRNP70, LAMA5, CLASP2, SMC5, HUWE1, SOX9, NECTIN2, SYNPO2, RNF213, DDX60L

Decreased expression (100):
- DDX1 (DEAD-box helicase 1)
- LSAMP (limbic system associated membrane protein)
- IGF2 (insulin like growth factor 2)
- PRKCA (protein kinase C alpha)
- NALF1 (NALCN channel auxiliary factor 1)
- PTPRD (protein tyrosine phosphatase receptor type D)
- NRG1 (neuregulin 1)
- HSP90B1 (heat shock protein 90 beta family member 1)
- AKAP12 (A-kinase anchoring protein 12)
- IGFBP3 (insulin like growth factor binding protein 3)
- RBMS3 (RNA binding motif single stranded interacting protein 3)
- VCL (vinculin)
- PTMA (prothymosin alpha)
- CRH (corticotropin releasing hormone)
- BMPR2 (bone morphogenetic protein receptor type 2)
- GBE1 (1,4-alpha-glucan branching enzyme 1)
- CUX1 (cut like homeobox 1)
- ASPH (aspartate beta-hydroxylase)
- LINGO2 (leucine rich repeat and Ig domain containing 2)
- ACTG1 (actin gamma 1)
- DPH6 (diphthamine biosynthesis 6)
- ST6GALNAC3 (ST6 N-acetylgalactosaminide alpha-2,6-sialyltransferase 3)
- NREP (neuronal regeneration related protein)
- MCL1 (MCL1 apoptosis regulator, BCL2 family member)
- CADM2 (cell adhesion molecule 2)
- ASCC3 (activating signal cointegrator 1 complex subunit 3)
- SYT1 (synaptotagmin 1)
- PDIA3 (protein disulfide isomerase family A member 3)
- RPTOR (regulatory associated protein of MTOR complex 1)
- RPS6 (ribosomal protein S6)
- HSP90AA1 (heat shock protein 90 alpha family class A member 1)
- TCF12 (transcription factor 12)
- ROBO2 (roundabout guidance receptor 2)
- BCAT1 (branched chain amino acid transaminase 1)
- AGAP1 (ArfGAP with GTPase domain, ankyrin repeat and PH domain 1)
- UNC5C (unc-5 netrin receptor C)
- MAPK10 (mitogen-activated protein kinase 10)
- CANX (calnexin)
- BCAS3 (BCAS3 microtubule associated cell migration factor)
- PTPRM (protein tyrosine phosphatase receptor type M)
- UBR5 (ubiquitin protein ligase E3 component n-recognin 5)
- DNAH14 (dynein axonemal heavy chain 14)
- RPL35A (ribosomal protein L35a)
- CDH10 (cadherin 10)
- HNRNPC (heterogeneous nuclear ribonucleoprotein C)
- MEF2A (myocyte enhancer factor 2A)
- TANC2 (tetratricopeptide repeat, ankyrin repeat and coiled-coil containing 2)
- SLITRK6 (SLIT and NTRK like family member 6)
- KCNQ5 (potassium voltage-gated channel subfamily Q member 5)
- ZSWIM6 (zinc finger SWIM-type containing 6)
- MSI2 (musashi RNA binding protein 2)
- PLCB4 (phospholipase C beta 4)
- ASH1L (ASH1 like histone lysine methyltransferase)
- CPED1 (cadherin like and PC-esterase domain containing 1)
- PABPC1 (poly(A) binding protein cytoplasmic 1)
- LIMCH1 (LIM and calponin homology domains 1)
- TRIB2 (tribbles pseudokinase 2)
- PCDH9 (protocadherin 9)
- IMMP2L (inner mitochondrial membrane peptidase subunit 2)
- GPC5 (glypican 5)
- CDH13 (cadherin 13)
- PALM2AKAP2 (PALM2 and AKAP2 fusion)
- MTHFD1L (methylenetetrahydrofolate dehydrogenase (NADP+ dependent) 1 like)
- FNDC3B (fibronectin type III domain containing 3B)
- SMARCC1 (SWI/SNF related BAF chromatin remodeling complex subunit C1)
- RBPJ (recombination signal binding protein for immunoglobulin kappa J region)
- MBTD1 (mbt domain containing 1)
- ATRX (ATRX chromatin remodeler)
- ZNF638 (zinc finger protein 638)
- MBNL1 (muscleblind like splicing regulator 1)
- VEGFA (vascular endothelial growth factor A)
- TIMP3 (TIMP metallopeptidase inhibitor 3)
- NDRG1 (N-myc downstream regulated 1)
- VMP1 (vacuole membrane protein 1)
- PLAT (plasminogen activator, tissue type)
- RPS23 (ribosomal protein S23)
- AKT3 (AKT serine/threonine kinase 3)
- HSP90AB1 (heat shock protein 90 alpha family class B member 1)
- DTNA (dystrobrevin alpha)
- RAD51B (RAD51 paralog B)
- BICD1 (BICD cargo adaptor 1)
- RPL19 (ribosomal protein L19)
- RPS24 (ribosomal protein S24)
- VIM (vimentin)
- RHOBTB3 (Rho related BTB domain containing 3)
- GOLGB1 (golgin B1)
- HMGA2 (high mobility group AT-hook 2)
- MAML2 (mastermind like transcriptional coactivator 2)
- ATRNL1 (attractin like 1)
- ARMH4 (armadillo like helical domain containing 4)
- IGFBP5 (insulin like growth factor binding protein 5)
- BPTF (bromodomain PHD finger transcription factor)
- N4BP2L2 (NEDD4 binding protein 2 like 2)
- FRMD4A (FERM domain containing 4A)
- P4HB (prolyl 4-hydroxylase subunit beta)
- AKAP13 (A-kinase anchoring protein 13)
- ENO1 (enolase 1)
- RNF150 (ring finger protein 150)
- PCDH11Y (protocadherin 11 Y-linked)
- B3GALT1 (beta-1,3-galactosyltransferase 1)

Set: Futibatinib_CHP-212
Futibatinib perturbation in CHP-212 cell line (Tahoe Therapeutics)
